Gene set: SPCS3
Species: Homo sapiens
Database: Harmonizome dataset LINCS L1000 CMAP CRISPR Knockout Consensus Signatures
Description: signal peptidase complex subunit 3 homolog (S. cerevisiae).  (NCBI Entrez Gene Database, 60559)
Link: https://ncbi.nlm.nih.gov/gene/60559
Set type: gene perturbation
Association: gene-gene associations by differential expression of gene A following perturbation of gene B
Measurement: gene expression by L1000 assay

Increased expression (250):
GNAS, BST2, SLIT2, MSLN, MGP, CFI, FLRT3, IFIT1, ARID4A, PDGFC, PTCH1, REEP1, ID1, IFI27, MXRA5, PDZD2, MECOM, ESR1, CPT1A, C7, AOPEP, TIMM17B, TNS3, TM9SF3, ADGRG2,
PEG10, ADGRF5, TOX, MATN2, ISG15, SCNN1A, MEIS1, PRDX2, KIAA0232, CLEC11A, MOXD1, MGLL, CLIC5, IFITM1, AGR2, LAMP5, TWIST1, PEG3, FOXF1, LAMB1, FCGR2A, CPM, IFI44, S100A11, MDK,
MPPED2, FAM120A, NELL1, TSPAN7, NLGN4X, AHR, DACH1, LYPD1, CD93, TMEM100, SCG5, SERPINA5, CDC14B, SIX1, BRD2, OLFM1, VPS28, THBS4, IFI44L, COL6A1, ATXN1, RCAN2, SERPINB8, DZIP1, SYBU,
IFT81, SGCB, TPPP3, ABCC3, DYNLL1, PTN, CADM1, SPRY1, FGFR1, PTPRN2, PRNP, FRZB, PHLDA1, MYO5C, MX1, FIS1, CNOT4, GGH, NPTX2, GLOD4, PLAT, BCHE, SLC26A2, AKR1C2, ASS1,
DPYSL2, BAD, TMPRSS4, PLCB1, KMT5B, BEX3, ID3, HOXC6, NDUFAF3, TIMP3, PBK, AURKB, RETREG1, BACE1, KIF14, EFNB2, MLF1, ELK3, FZD6, LY6E, MFAP4, ANKRD10, PDGFRA, LPCAT1, SPOCK2,
COL14A1, KLF10, SNX24, GOLPH3, CSF1R, SRSF1, SNX7, SLC39A8, CD302, FCGRT, IL13RA2, TNNC1, JPT1, PCDH17, CES1, PTPN13, A2M, CDS1, ABCG1, IL1R1, PLCE1, F13A1, GALNT6, STARD13, THSD7A,
LAMA5, DCPH1, ADCY3, SPRY4, RANBP9, ANP32B, SFTPB, ZFP36L1, ANXA5, DPYD, CCNA2, LDB2, MEN1, SPARCL1, MRPS28, CHGB, TAF9B, HGF, NELL2, TMEM255A, PBX1, COX17, SEMA3B, EMP2, MRPS16,
TMT1A, TUBB2B, KLHL23, TCIM, IGF1, TMEM176B, CYP4B1, CD99, ALDH1A3, COLEC12, CAV1, NR2F1, CDC20, OAS1, ARL3, LPIN2, SLC16A5, BMPR1A, NINL, CCND1, SNX11, C2CD5, NSD2, CTSC, BEX1,
KLF5, TFDP1, SERINC5, TMEM230, CTSZ, SLCO2B1, TMEM106C, NHS, ADGRL2, GULP1, TKTL1, FKTN, PLLP, NDNF, SOBP, COL9A3, USP13, C5AR1, LY6H, MX2, SFRP1, IRS1, SYCP2, GPSM2, ARHGEF3,
NR4A1, TIMP1, PCSK6, MMP1, EDNRA, COL1A2, COQ2, TRMT112, ZC2HC1A, STK10, SLC75A1, DMXL2, NR2F2, HIP1, NBEA, SDC2, FEZ1, TMSB15A, PIEZO2, SEMA3A, ANO1, NID1, LAMP3, ACYP1, ABCC5

Decreased expression (250):
LTF, MAP7, S100A9, TIMM22, GJA1, S100A8, AZGP1, CSTA, TCL1A, EIF5A, GAPDH, HBD, IDO1, ARG1, TMEM158, ADM, SPOCK1, TUBB2A, CST7, MPO, SLC15A2, CA2, PDZK1IP1, CXCL13, UGT2B28,
DNMT3A, GABRP, S100A12, CD38, CD40, SOD2, SOX9, CASP2, KRT15, SUPV3L1, MS4A1, H1-2, IL1RN, MMP9, EAF2, PIP, S100A7, MMP12, IKBKE, CEACAM1, CD19, CEACAM6, SCGB2A2, CPA3, PON3,
PERP, RALB, MALL, CXCL9, TRIM29, PMEL, DEPP1, DEFA4, PAX5, MICAL2, CNN1, DCT, IRAG2, KANK1, IRF6, LMOD1, STX7, VPREB3, NDRG2, NUPR1, BCL11A, LXN, KRT17, RNF128, CEACAM8,
CRISP3, HMGCS2, AK4, CD79B, PRTN3, BTG1, SERHL2, CLDN8, ALAS2, E2F2, KRT14, PUF60, MYBPC1, CIAO3, SWAP70, TCN1, HLA-DOB, AIM2, PLOD2, LDAF1, CST6, KRT5, CDK14, PIGR, PYGB,
CITED2, TFEC, ELANE, CD59, SAT1, DPP4, UXT, LGALS2, FABP4, HPGD, EIF2S3, SELL, SERPINB2, PRKACB, SNCA, TPST2, SLC17A3, SERPINB3, QRSL1, GLUD1, APOD, BBOX1, PRG2, CD2AP, TMPRSS2,
CDSN, WTAP, SH3BGRL, FCN1, XCL1, DNAJA3, TFF3, PKP1, UGP2, PTK2, CALML3, SLC4A1, GLA, CXCL11, YBX3, AHSP, TOX3, PHLDA2, PRAME, BCL2A1, EREG, TYR, ISG20, CCNB1IP1, LORICRIN,
LCN2, H2BC5, ZNF91, NKG7, CCL20, SLAMF7, ACSM3, CD52, HNRNPL, CYP1B1, RND3, CRYAB, CMPK1, GNG11, BIRC3, SLC27A2, SNX3, MMP8, MTCL1, RPA2, GZMA, FABP7, LGALS4, BACH2, ADCY2,
GPR18, CAMP, EIF3G, CD27, CLCA4, AGT, CRYM, YPEL5, ZBTB18, SPRR1B, TARP, CNN3, AGTR1, SLC38A2, MYB, KRT6A, LOX, ENTPD3, RASGRP2, SLC17A5, RAB32, CHST2, JCHAIN, SERPINB5, MAP3K5,
GNLY, CYBB, PLA1A, VNN1, GZMB, C1orf115, SRD5A1, NCF1C, NFE2L3, FLT3, RNF125, FOXO1, POLG2, KLHL21, GLUL, KMO, BHMT, IL15RA, SERPINB7, GALNT1, CHD1L, TSPO, BTF3P11, MME, EHF,
RUBCNL, TP63, MAP1LC3B, CXCL8, PPBP, BPI, HSPA2, GREM1, PI3, TRMT2B, KCNMB1, CXCL5, SLC6A8, BTK, APOL2, CCL19, ATP8B4, ACP3, SINHCAF, ERMP1, SORBS2, SLCO4A1, IL20RA, CD48, ATP10D
